# Simian Acquired Immune Deficiency Syndrome C0080151 human GSE4785 sample 92

Organism: Homo sapiens
Source: Enrichr library Disease Perturbations from GEO
Set type: genes differentially expressed in disease samples or models against controls
Resource: http://www.ncbi.nlm.nih.gov/geo/

Up-regulated or higher (353):
ABCB10, ABCE1, ABHD3, ACOT7, ADA, ADAM10, ADI1, ADRM1, ADSL, AHSA1, ALDH1A2, ALOX5AP, ALYREF, AMD1, ANP32A, ARHGEF6, ARPC2, ATIC, ATP1B3, ATP5MK, ATP5PF, ATP6V0B, AZIN1, BCAP31, BEX1,
BID, BMI1, BOLA2, BRD9, BTBD1, BZW1, C11orf58, C12orf57, C1QBP, C9orf78, CACYBP, CALM2, CALR, CBX3, CCDC117, CCT2, CCT3, CCT4, CCT5, CCT6A, CCT7, CD164, CD1D, CDC123, CDK2AP1,
CDK4, CENPV, CFL1, CHAC2, CHCHD2, CHORDC1, CKLF, CKS2, CLPTM1L, CMPK2, CNBP, COMMD8, COPS3, CSE1L, CSK, CTPS1, CUTA, DANCR, DCTPP1, DDB1, DDX1, DDX21, DDX39A, DDX46, DDX47,
DDX5, DHX15, DHX9, DKC1, DNAJA1, DNAJB1, DNAJB11, DNTTIP2, DPM1, DRG1, DSTN, DYNLL1, EBNA1BP2, EEIG2, EIF1AY, EIF2B1, EIF3CL, EIF3J, EIF4A1, EIF4A3, EIF4G2, EIF5, EIF5A, EMG1, EPDR1,
ERH, ETF1, EXOSC9, FABP5, FIBP, FTH1, FTH1P5, GAR1, GARS1, GLO1, GLRX, GNAQ, GNL3, GTF2IP1, GTF3A, GTF3C6, GTPBP4, H2AZ1, H3-3B, H3P6, HAUS1, HDAC1, HHIP-AS1, HMGB1, HMGN1,
HMGN2, HMGN3, HNRNPA0, HNRNPAB, HNRNPF, HNRNPH1, HNRNPK, HNRNPM, HNRNPR, HNRNPU, HSD17B10, HSP90AA1, HSP90AB1, HSP90B1, HSPA4, HSPA5, HSPA8, HSPA9, HSPD1, HSPE1, HSPH1, IARS1, ID1, ID3, IFI16,
ISCU, ISG15, ITGAE, ITM2A, JPT1, JTB, KPNA2, LAP3, LBR, LDHB, LPCAT1, LRRC47, MAD2L2, MAGEA9B, MAGOH, MANF, MARCKSL1, MAT2A, MCM3, MMADHC, MRPL1, MRPL15, MRPL18, MRPL27, MRPL3,
MRPL36, MRPS28, MT1X, MT2A, MTCH1, MTCH2, MTHFD1, MYC, MYL6, MYO7B, NAA38, NAE1, NARS1, NDUFA12, NDUFAB1, NDUFB2, NDUFB8, NDUFB9, NDUFS5, NDUFS6, NEK7, NETO2, NHP2, NME1, NMI,
NOL11, NOLC1, NOP10, NOP56, NOP58, NOSIP, NPTN, NUCLEOLIN, NUDC, NXF1, OAZ1, OCIAD2, ODC1, PA2G4, PARK7, PCNA, PGRMC1, PHB1, PMEPA1, POLE3, POLR2I, POLR2L, POM121C, POMP, PPIB,
PPIF, PPP1CC, PPT1, PRDX1, PRELID1, PRKDC, PRMT5, PRPF19, PSAT1, PSMA1, PSMA4, PSMA6, PSMA7, PSMB1, PSMB3, PSMB4, PSMB6, PSMB8, PSMB9, PSMC1, PSMC3, PSMC5, PSMD1, PSME2, PSMG1,
PTBP1, PTGES3, PTPRC, PVRIG, RAB10, RAB5IF, RAN, RANBP1, RBM4, RCC2, RFXANK, RNPS1, RPL7L1, RPN2, RPP40, RPS4Y1, RRM2, RTL6, RUVBL2, SASH3, SEH1L, SELENOW, SEPHS1, SERBP1, SERINC5,
SET, SETP4, SHLD2, SHQ1, SIVA1, SIX6, SKP1, SLBP, SLC25A38, SLC25A46, SLC38A2, SLC7A5, SLIRP, SNHG15, SNHG17, SNRNP25, SNRPB, SNRPB2, SNRPD1, SNRPD3, SNRPF, SNRPG, SOD1, SRSF1, SRSF2,
SRSF3, SRSF6, SRSF9, STARD7, STIP1, STOML2, STRAP, SUB1, SUPT16H, SUPT4H1, TBCB, TCP1, TENT5C, TFRC, TIMCC, TM7SF3, TM9SF2, TMA7, TMED2, TMEM126A, TMEM135, TMEM147, TMSB15A, TMX1, TOMM5,
TOMM6, TRA2B, TRMT5, TSN, TSPAN7, TUBA1A, TXLNGY, TXNRD1, UBB, UBC, UBE2E3, UFD1, UHRF1, UNG, UQCRQ, USP14, VANGL1, VCP, XPOT, XRCC5, YBX1, YTHDF2, YWHAB, YWHAG, YWHAQ,
ZMPSTE24, ZNG1A, ZWINT

Down-regulated or lower (247):
ABLIM1, ACADVL, ACAP1, ACYP1, ADD3, AIP, ALDOA, ALDOC, ANP32B, ANXA1, ANXA2R, ARL4C, AURKA, BANF1, BNIP3, BNIP3L, BTN3A2, CAMLG, CAPG, CAPNS1, CCNB1IP1, CCNG1, CD1A, CD1B, CD1C,
CD1E, CD2, CD3D, CD3E, CD48, CD69, CDCA7L, CDK6, CDT1, CEP57, CHI3L2, CKS1B, CORO1A, COTL1, COX6C, COX7A2L, COX8A, CTNNAL1, DARS1, DCAF6, DCTN3, DDB2, DDIT4, DHPS, DLGAP5,
DNTT, EEF1A1, EEF1A1P9, EEF1B2, EEF1D, EEF1G, EEF2, EIF2A, EIF3E, EIF3F, EIF3H, EIF4B, EIF4H, EMP3, ENO1, ENO2, EPB41L4A-AS1, EVL, FAM162A, FDFT1, GAPDH, GAS5, GBE1, GIMAP2, GIMAP4,
GNA15, GPI, GRK3, GYPC, H1-10, HAUS4, HIGD2A, HJURP, HK1, HLA-A, HLA-B, HLA-C, HLA-G, HMGCR, HMMR, ICAM2, IDI1, IGBP1, IGFBP2, IL2RG, IL32, IMPDH2, ITGAL, KIF2C, LASP1,
LDHA, LETMD1, LGMN, LOC100506844, LTA4H, MAP2K2, MIF, MLF2, MND1, MSMO1, MT-ND2, MYO1G, MZT1, MZT2A, MZT2B, NACA, NARF, NDRG1, NME1-NME2, NOA1, NOP53, NPC2, NRM, NRN1, NUF2,
OXA1L, P4HA1, PARP2, PDK1, PDLIM1, PFDN5, PFKFB3, PFKFB4, PGAM1, PGK1, PIGP, PIH1D1, PLAC8, PNRC1, PPP1R18, PRC1, PSMG2, PTDSS1, PTP4A2, PTTG1, PUDP, QARS, RAC2, RAD23A, RCBTB2,
RCSD1, RDM1, RHOG, RMI2, RPA3, RPL10A, RPL11, RPL12, RPL13, RPL13A, RPL13AP6, RPL15, RPL17, RPL18, RPL19, RPL21, RPL22, RPL23A, RPL28, RPL29, RPL3, RPL30, RPL31, RPL32, RPL34,
RPL36, RPL36A, RPL38, RPL4, RPL41, RPL5, RPL7A, RPL8, RPLP0, RPLP0P6, RPLP2, RPS11, RPS13, RPS16, RPS17, RPS18, RPS2, RPS20, RPS23, RPS26, RPS29, RPS3, RPS3A, RPS6, RPS8,
RPS9, RPSA, RUMY4, S100A10, SDCBP, SELL, SIT1, SLC25A1, SLC25A5, SLC25A6, SMIM24, SMIM26, SNHG1, SNHG29, SNHG32, SNHG6, SNRPA, SNRPD2, SPAG7, SPINK2, SQLE, STARD4, TBCA, TKT, TMEM256,
TMEM258, TMEM97, TMSB10, TOMM20, TOMM7, TPI1, TPT1, TPX2, TRAC, TRAV20, TRIM28, TUBB, TUBB4B, UBA52, UBE2C, UBE2S, UCP2, UQCRB, VIM, VPS51, WDR54, ZFAS1

Study: GSE4785
